Organism: Mus musculus
Source: Enrichr library RNAseq Automatic GEO Signatures Mouse
Set type: genes differentially expressed between conditions of a GEO RNA-seq study

Up-regulated or higher (250):
Phf11b, Gm2237, Tmem176a, Tnfsf10, Mast4, Tcf7l2, Zfhx3, Smo, Eya2, Tox, Vsig2, Gm10233, Hlf, Flt3, Dusp1, Cimap1b, Pdzk1ip1, Fchsd2, Maml3, Sema7a, Zfp704, Rbpms, Gm3468, Cavin2, Cysltr2,
Cxxc5, Nrip1, Gucy1a1, Plxnc1, Gvin-ps6, Slc14a1, Mndal, Pitpnc1, Adcy6, Mcf2, Extl3, Serinc3, Smarca2, Nlrc3, Ca2, Robo4, Klf12, Mdga1, Tfr2, Kcnh2, Sgms1, Spns2, Vegfc, Arhgap32, Slc15a2,
Cd180, Ypel2, Stxbp4, Ripor2, Tmem64, Epb41l3, Cnrip1, Tgtp1, Pkia, Angpt1, Dpp4, Slc25a23, Arhgef18, Cyp7b1, Zeb1, Klhl4, Apol7e, Phactr2, Or10l1-ps1, Obsl1, Macrod2, Eng, Kit, Dnmt3b, Adamts12,
Gm12751, Smad3, Oasl2, Adgrg7, Fyb1, Camk2a, Mcoln2, Nap1l3, Capn11, Htr2a, P2ry13, Myct1, Rab38, Gab1, Plxdc2, Tlr3, Inpp4b, Adam22, Gnb4, Slc18a2, Rgs1, Paqr5, Runx1, Iigp1, Thsd1,
Camk2d, Emcn, Gvin1, Sgce, P2ry14, Tbxa2r, Cilk1, Cyp2j6, Calcrl, Bcl11a, Trim30a, Six5, Myo5c, Atp10d, Esam, Art4, Gimap5, Rabgap1l, Gm3636, Gm11511, Adgrg1, Slc35d3, Ifi203, Sorcs2, Dst,
Btbd3, Ca1, Ppp1r13b, Treml2, Rbpj-ps3, Exoc3l2, Zyx, Casp12, Ctdsp2, Tgtp2, Bach2, Nrxn1, Ctla2b, Gvin3, Cd27, Adgrl4, Them7, Tgfbr2, 2900026A02Rik, Smim5, Rab2b, Pik3ip1, Khdrbs3, Slco2b1, Tut4,
Ppp1r9a, Crebrf, St6galnac3, Dcaf12l1, Nwd1, Sh2d3c, Tet1, Timp3, Gm10309, Dnajc6, Bmp1, Plscr4, Lhcgr, Rai1, Itga9, Cdk19, Tex9, Mcoln3, Notch2, Mmrn1, Bcl2, Macf1, Trbv13-2, Mbp, Tie1,
Epb41l4b, Slc27a6, Pgr, Arhgef5, Aqp1, Gcnt2, Olfm5, Kcnk5, Zfp708, Adnp, Ttc28, Rgs2, Itih5, Zfp644, Bend5, 1500009L16Rik, Cd34, Mpped2, H2-Q7, Syde2, Vezf1, RP23-145I16.3, Ppp2r3a, Col4a1, Nav1,
Tspan13, Afap1l1, Klhl24, Gm6081, Gm3512, Pard3b, Mex3a, 4930486L24Rik, Gm8752, Aig1, Gm3696, Chd6, Kcna3, Gm26992, S1pr1, Nkx2-3, Sox4, Pbx1, Ifi44, Clcf1, Arhgef12, Ltbp3, Smap2, Mycn, Mprip,
Ddx60, Elk3, Samd12, Zfp521, Mc5r, Lrch2, Zbed6, Gimap6, Cyp2j9, Gm9299, Slc16a12, Prdm16, Gm7694, Ash1l, Glul, P2ry10, Prkcq, Ctla2a, Fgf3, Retreg1, Zfp831, Gpr171, Etv6, Myl10, Mpl

Down-regulated or lower (250):
Rplp1rt, Slc5a5, Hk2, Sgms2, Cyba, Rps11-ps5, Kcnj2, Pgam1, Nme2, Ndufa11, Rpl10-ps1, Gm10709, Gm43096, Cited2, Rpl8, Abca13, Gm8199, Ndufb7, Slfn4, Gm5575, Gm10076, Cmc2, Ddost, Eif2s2, Polr2g,
Rps13-ps1, Psat1, Alox5, Atp5mg, Rps20, Rps8, Polr2c, Gm14121, Metrn, Psmb3, Olr1, Ap3s1, Atp8b4, Ndufa8, Gm4332, mt-Nd6, Clec4d, Hmga1b, Tcp1, Mthfd2, RP23-179K7.3, Gm3375, Slc35b1, Tubb4b, Hars1,
Ctsz, Slc25a39, Atp5mc1, Hspa9, Arpc1b, Gm6394, Gm44521, Hif1a, Sec61g, Asnsd1, Gm15807, Cdca3, Mrpl21, Emilin2, Rpl26, Hk3, Rps3a3, Pde8a, Gm11942, Rpl10-ps3, Znhit1, Nt5e, Gatm, Rplp1, Uqcr11,
Mrpl12, Gm12654, Lgals1, Spcs2, Gm14165, Vma22, Atp5if1, Rpl41, Rps23, mt-Nd2, Psmd14, Rps12l1, Tmem97, GM20390, Ero1a, Lgals3, Gm7125, Svip, Hopx, Atp6v1a, Ftl1-ps2, Gm3508, Atp6v0d1, Ndufaf3, Psma1,
Nin, Gm14494, Gm9531, Pam16, Tuba1c, Asf1b, AB124611, mt-Nd3, Rpl15-ps6, Cox6a1, Ostf1, mt-Cytb, Dstn, Ccdc154, Fdps, Gm14094, Dnajc10, Bag1, Alas1, Uqcrq, Ppia, Tars1, Med21, Capza1-ps1, Cdc34,
Itgb2, Dynlt1a, Rplp0-ps1, Rnf43, Gm9625, Map3k15, Mdh2, mt-Co2, Gm8210, Ccr1, Gm8355, Cstb, Bbln, Mrps16, Rpl22, Rpl27, Raet1e, Gm8420, Ska1, Slc39a1, Rpsa, Mrpl30, Dab2, Cox5a, Bcat1,
Rps28, Acp3, Sdf2l1, Clec12a, Gm7993, Ftl1-ps1, Fen1, Gm12191, Slc25a33, Rpl38, Gpr141, Rpn1, Slc7a5, Ostc, Nhsl2, Chst13, Rps27l, G0s2, Gm11478, Gm10036, Ybx1, mt-Nd4l, Tstd3, Pgd, Gtf2e2,
Ptgr1, Gm6166, Gapt, Ndufb9, Uqcr10, Gm8730, Gm12901, Rgcc, Mgam, Timm8b, Ndufb6, Lamtor2, Gm13772, Vma12, Cdc45, Hprt1, Aprt, Tmem156, Rplp2, Gm10177, Ftl2-ps, Chchd2, Rps2-ps10, Tuba4a, Gsr,
Mif, Elob, Sec61b, Plod3, Gm13456, Rps3a2, Fau, Edem1, Timcc, Neu1, mt-Nd1, Gm13841, Chd7, Cd63, mt-Nd5, Rrm2, Hsp90b1, Tomm6, Asns, Rpl36, App, Park7, Ctsg, Dbi, H2az1,
Ncoa4-ps, Bax, mt-Atp6, Gm10145, Atp5me, Cyrib, Eno1b, Rtraf-ps, Pgp, Prdx5, Selenot, Ccng1, Nars1, mt-Nd4, Taldo1, Phf10, Ndufb5, Atp5pd, Tlr1, Eif3c, Fcer1g, Gm10182, Lamp1, Rpl13a, Atf4

Gene set: Mll-Enl Induces Mixed Lineage GSE84988 1
Study: GSE84988
